CDK2.CDK9 CPC017 MCF7 6H:BRD-K07691486-001-04-9:10
Homo sapiens, KEA3, L1000FWD kinase drug targets library

Content: genes that change under drugs that target the kinase (L1000)

Genes (433):
ELOC, RXRA, MECOM, CDC25B, ANP32E, H2BC5, AKAP12, APLP2, PLSCR3, MSX1, FBLN1, PBX3, BHLHE41, LAGE3, SLC30A1, FLNB, ACKR3, GPX2, SPINK2, SELL, PRC1, LYZ, GTSE1, COL1A2, CDKN1B,
RPL27A, CCNG2, ANPEP, TNC, AKIRIN1, IMPA2, EEF1D, EPS8, DMXL2, SRSF3, SPRY2, PNMA1, ATP9A, LAMA4, CCNA2, FAM107A, PXDN, KRT18, DPT, ITGAV, SDC4, NUCKS1, H2BC12, HMGCS1, SPINK1,
TEX10, GJA1, FGFR3, PSPH, KIF23, PTGER3, KIF14, ABO, WARS1, CAST, H2AZ2, IGHM, GULP1, MAGEA3, SRC, TRIM2, MYO1C, ATP2A2, CCL8, SPP1, MCOLN1, CXCL5, FAM13A, AKR1C1, BUB1,
H1-0, PSTPIP2, FASTKD5, CBLB, IGFBP5, DCN, EIF5A, CHL1, NCF4, ESR1, NOTCH2NLA, MSRB1, FHL1, MS4A3, MCTP1, SLC5A6, TACC3, GTPBP8, INSIG1, SAT1, CDCP1, TUBB4B, TOB1, CD9, ARL4C,
PDE8B, ZNF91, PGGHG, PRNP, NRN1, BEX4, CCN1, IKZF1, GBP1, PSAP, CAV2, SRPX, HBEGF, CD1C, DSP, LCP1, CUX1, IDI1, MAPKAPK5, NCAPG, NEFM, GAD1, OLFML2B, PAPOLA, TBC1D31,
IFI6, INTS3, SLC75A1, CKS1B, CCDC28A, HSD17B6, GSTM3, SCUBE2, MMUT, BGN, FRY, HOXC6, SPC25, PTPRO, TPD52, HLA-DQA1, PLD3, RCBTB2, SLC3A1, HSP90AA1, CPE, TRAC, XYLT1, PDIA6, TTR,
PDE8A, TOP2A, RAB11FIP1, ACSL1, RFK, KCNJ15, S100A10, TCL1A, FGF13, IER5, ZWILCH, TRA2A, MCM7, CXCL11, NBN, CASP2, ID3, TNFRSF10B, SQLE, SSX1, TDO2, CDK14, PRRC2C, RAP2C, KIF20A,
VWF, HOXC4, RBP1, GSDME, SORBS2, UAP1, BMP4, VRK1, QPCT, NR2F2, DKK3, LXN, RUNX1, KANK2, AUTS2, CD3G, PLK1, TFPI, KHDRBS3, SIK1, GSPT2, HAMP, DHRS2, PNMA8A, CD209,
ENPEP, AKR1C3, RSL1D1, TSPAN4, ANXA9, MGAM, CDK1, CXCL12, HNRNPL, EGR2, CXCL8, ISCU, CHMP4A, RRS1, KMO, SESN1, WSB1, PALLD, TMEM100, ADM, CTSB, MAFF, DKK1, YWHAH, H2BC12L,
AHSG, TSEN2, PCLAF, FOSL1, HMMR, SLCO4C1, HSPA1A, TRMT5, NDC80, DST, NUTF2, MGP, CYP1B1, ZFP36L2, ABAT, RCN1, IGFBP7, TNFSF10, MAN1A1, CXADR, EGR1, MRPS2, GARRE1, CXCL10, COL4A5,
MYO6, DBI, ASPM, NEFL, EMX2, CDK19, PTGER4, CEP55, ZNF638, WASHC4, TBL1X, NDUFS8, HLA-DQB1, NKX3-1, SORL1, SCRG1, TAL1, ITM2A, OPN3, IFI27, ETS2, CD1E, THBS1, SLIT2, PLTP,
ADGRG2, NTRK2, HMGB1, GDF15, MME, ST3GAL6, SLC2A6, DAXX, TPM4, EIF5, CDH6, MBNL1, SERPINA1, BASP1, NQO1, HPGD, ATP2B1, ACTN1, STC1, NRP1, PLEKHF2, DHCR7, DEPDC1, RNF128, SLPI,
ALDH3A2, DLGAP5, CD2, PTP4A2, TPR, PTN, CD1B, CREB3L2, G0S2, JAM2, ARL6IP1, CD24, CENPI, HOXA10, SLC26A2, CLDN10, CREB1, SKAP2, WDR43, MTDH, AURKA, DHRS3, SPON1, ANK3, KRT5,
NUP210, CD4, AKR1C2, HOXC10, CXCR4, NR2F1, TRIP6, CA12, GGT1, AREG, ST3GAL1, CLIC2, CYP4B1, CDKN1A, TNNT1, CDCA3, JMJD6, WEE1, HSP90B1, UTP14A, ANKRD36B, DLD, SLC35G2, KLF4, MICAL2,
GNG11, ETNK1, TFF3, BTG3, COG2, RAB2A, CDC20, NOTCH3, GGA1, SEC63, ATF5, PTMA, MICB, CD58, ALCAM, FGL2, ERGIC2, NMI, NEK2, MAGEA6, HOMER1, ENG, LGALS3BP, SOX11, AKAP13,
SCD, FDFT1, AGAP1, APBB2, HP, SERPINE2, SERPINI1, EMP1, CD52, IL32, GPX3, CDH2, CENPE, H2AX, WFDC2, COL3A1, STMN2, NFIC, MKI67, GSTA4, AKAP8L, PSMC6, CPM, APOH, GSN,
PEBP1, TCF4, DDIT4, CP, HMGB3, CDKN3, TTK, KIF11, ARID1A, CD55, CPVL, PLAT, UBE3B, ARHGAP17, TUFT1, DDB2, KIAA0753, ADO, RAMP1, CXCL9, LYPLA1, ZMAT3, GREM1, PHLDA1, GATM,
TM4SF1, H2AC25, PAEP, P4HTM, FOXD1, MMP12, H4C3, ZHX2
